Organism: Homo sapiens
Source: Harmonizome dataset Tahoe Therapeutics Tahoe 100M Perturbation Atlas
Set type: drug perturbation
Association: gene-drug perturbation associations by differential expression of gene following drug perturbation
Measurement: gene expression by RNA-seq

Increased expression (100):
HSP90AA1, GAPDH, PABPC1, PTMA, HSPD1, HSP90AB1, AKAP12, LDHA, PGK1, RPS6, NFAT5, ENO1, EZR, ITGA6, KRT18, HNRNPA1, VIM, P4HA1, ESYT2, GOLGA4, ANXA2, HSP90B1, TMSB4X, DSPP, KPNB1,
PDGFA, IGF2BP2, SNX9, TPM4, EEF2, RPLP0, TOP2A, ZNF292, EIF4G2, YBX1, SLC38A1, CALM2, NPM1, RPS8, PPFIBP1, JMJD1C, LRRFIP1, S100A6, KRT8, TXNIP, EMP1, ZFP36L1, KTN1, TEAD1, SET,
ZMYND8, SRRM2, XPO1, TAF15, H3-3B, RPL39, PERP, UBC, NKD1, TMEM123, RPL35A, RACK1, TPI1, YWHAE, RPLP1, FTH1, DEK, DCBLD2, SERBP1, PHLDA1, GCC2, PKM, ACTR2, PRAG1, CHCHD2,
ANKRD28, ARHGAP18, MACF1, SCAF11, CANX, RPL7, CBX3, IPO7, HNRNPU, FYN, EEF1G, MKI67, PRRC2C, MACC1, ZKSCAN1, MED13, PDIA3, EEF1A1, RPS2, NACA, RPL30, DARS1, AKAP9, DNAJC5, SPATA13

Decreased expression (100):
INTS6 RPL37A RPS19 RPS29 NAV2 TPT1 VCL RPL31 ROBO2 HDAC4 RPS25 IMMP2L RPL36 MT2A RPL28 RPLP2 CDH13 SDK1 EXOC4 RPS23 PDLIM5 PTPRN2 NABP1 HNRNPH1 RAD51B
RPS11 SAMD4A RPS15 PDE4D LRMDA TRMT11 LUC7L3 OGT SNTB1 AGAP1 RPS21 SLC16A3 RCC1 RPL38 GMDS DNAJC15 ZCCHC7 CDK13 CSTF3 SLC38A2 ZSWIM6 RPS27A FLNA KANSL1L PCF11
TIMP2 EHMT1 MBD5 NOP56 AEBP2 RPS12 LENG8 TIAM2 PPP1R10 E2F3 HP1BP3 SMURF2 RIMS2 DDX17 HLA-B PSD3 FHIT MCL1 DIAPH3 LAMA5 TAS2R14 ADARB1 ANO1 ZNF75D FLNB
RPL9 UGGT2 ANKMY1 DHFR FNDC3B SRSF6 UBA1 VKORC1L1 RPS17 EGFR METTL15 WDR27 LARP1B POU2F1 TRRAP EXT1 TRAPPC9 PDE10A R3HDM2 RPL36A HMGA2 GLCCI1 DMTF1 NUDT4 SHB

Gene set: LY-2584702 (tosylate salt)_SW480
LY-2584702 (tosylate salt) perturbation in SW480 cell line (Tahoe Therapeutics)
